# ZNF600

Organism: Homo sapiens
Source: CM4AI KOLF21J CRISPRi Gene Perturbation Atlas, Harmonizome

Up-regulated genes (248):
ABCA9, ADCK2, ADCY10, ADIG, AGXT2, AHSG, AIPL1, AKR7L, ALOX5AP, AMN, ANKRD53, ANKRD6, ANXA2R, AOC1, APOC2, APOC4, ARMCX5-GPRASP2, ASF1A, ATP6V0A4, B3GALNT2, BAHCC1, BOLA1, BPIFC, BTN3A2, C10orf67,
C11orf91, C17orf114, C5orf46, C6orf58, C7orf33, C7orf57, C9, C9orf50, CACNG3, CALHM3, CATSPERZ, CBR1, CCDC3, CCR8, CD19, CDK20, CDKL1, CDKN3, CEP97, CFHR4, CHI3L2, CHRDL2, CHRND, CIMAP1B, CKMT1A,
CLEC1A, CLEC9A, CLRN2, CLXN, CMTM2, CMTM5, CNTNAP4, COL15A1, COL17A1, COX6B1, CRYBA1, CSF3R, CTAGE4, CTRC, CXCL16, DCDC2B, DCUN1D2, DEFB109B, DNAAF1, DNAAF6, DUS3L, EFCAB3, ELOVL3, EMP1, ENTPD2,
ERICH4, EVPLL, FAM153A, FFAR4, FGF21, FGF7, FOXA1, GARIN1B, GARIN6, GATA1, GCLC, GH1, GOLGA6B, GPR149, GPT, GRAMD1A, GSC2, GSTA1, GUCY1A1, H1-6, H2BC17, H4C12, HAS3, HEG1, HPX,
HS2ST1, HS6ST2, HSPA1L, HSPB2, HTATSF1, INSL6, IQCF3, IRF2BPL, IRX1, ISCU, ITGA5, IYD, KCNE2, KCNMB3, KCTD16, KLHL1, KRT78, LAIR1, LGI1, LHX1, LHX5, LMOD2, LONP2, LPAR5, LRRC20,
LRRC38, LRRC71, LRRIQ3, LY6G5C, LY86, LYPD5, LYZ, LYZL1, MEPE, MGAM, MGP, MIB1, MISP, MOV10L1, MPIG6B, MRLN, MUC13, NBAS, NEK8, NIM1K, NLRP5, NOMO1, NPIPB4, NPR3, NUTM2F,
OARD1, OLIG3, OR1B1, OR2A5, OR52N2, OTOP3, PABPC1L2A, PCDHA2, PCDHGA12, PCDHGA3, PCDHGB1, PGAM5, PLA2G4E, PLA2G5, PLAUR, PLB1, PLIN4, PMP2, PNMA2, POTEI, PRDM13, PRM1, PRR29, RABAC1, RBP4,
RC3H1, RGS8, RHOXF2, RINL, RNF126, RPS29, RTL5, RUMY3, RUNX3, RWDD1, SEC62, SELENOK, SELPLG, SEMA4A, SH2D1B, SLAMF7, SLC13A2, SLC22A13, SLC26A7, SLC45A2, SMARCD2, SMIM35, SNTN, SNX33, SPAAR,
SPAG8, SPATA25, SPATA33, SPDYE9, SPINK13, SPINK4, SPMIP11, SPRY2, SPTA1, SRL, STAP1, STOX2, SYTL4, TACR2, TANC2, TARBP2, TBX22, TDRD9, TEX11, TEX26, TFAP2B, THEMIS2, THSD8, TLR1, TMA7B,
TMEM258, TMPRSS6, TNFSF10, TNFSF14, TREX2, TRIM42, TRMT2B, TSNAX, TSPAN8, UGT2B7, UPP1, VWC2, WARS2, WDR64, WFDC6, WRAP73, ZC3H12D, ZMYND10, ZNF157, ZNF503, ZNF880, ZPBP, ZPLD1
